Organism: Homo sapiens
Source: Enrichr library LINCS L1000 Chem Pert
Set type: genes differentially expressed after treatment with a drug or compound
Resource: https://clue.io/

Up-regulated or higher (17):
- AKIRIN2-AS1
- ARTN (artemin)
- ATP8B2 (ATPase phospholipid transporting 8B2)
- C11orf71 (chromosome 11 open reading frame 71)
- C1QA (complement C1q A chain)
- C6orf62 (chromosome 6 open reading frame 62)
- CASKIN2 (CASK interacting protein 2)
- COLGALT2 (collagen beta(1-O)galactosyltransferase 2)
- DCAF6 (DDB1 and CUL4 associated factor 6)
- DDX19A (DEAD-box helicase 19A)
- EPS8L1 (EPS8 signaling adaptor L1)
- EVX1 (even-skipped homeobox 1)
- EZH2 (enhancer of zeste 2 polycomb repressive complex 2 subunit)
- IL16 (interleukin 16)
- PLEKHH3 (pleckstrin homology, MyTH4 and FERM domain containing H3)
- SCRN1 (secernin 1)
- STUM (stum, mechanosensory transduction mediator homolog)

Down-regulated or lower (82):
- ACSBG1 (acyl-CoA synthetase bubblegum family member 1)
- ADAR (adenosine deaminase RNA specific)
- ADCK2 (aarF domain containing kinase 2)
- ADD3 (adducin 3)
- AKT1 (AKT serine/threonine kinase 1)
- AMDHD2 (amidohydrolase domain containing 2)
- APPBP2 (amyloid beta precursor protein binding protein 2)
- AQP1 (aquaporin 1 (Colton blood group))
- ARID1A (AT-rich interaction domain 1A)
- ARL3 (ARF like GTPase 3)
- ATP2B2 (ATPase plasma membrane Ca2+ transporting 2)
- ATP4B (ATPase H+/K+ transporting subunit beta)
- ATP6V0D1 (ATPase H+ transporting V0 subunit d1)
- ATP6V0E1 (ATPase H+ transporting V0 subunit e1)
- ATXN7L1 (ataxin 7 like 1)
- BABAM2 (BRISC and BRCA1 A complex member 2)
- BCKDHB (branched chain keto acid dehydrogenase E1 subunit beta)
- BCLAF1 (BCL2 associated transcription factor 1)
- BIN3 (bridging integrator 3)
- CALU (calumenin)
- CALY (calcyon neuron specific vesicular protein)
- CBLB (Cbl proto-oncogene B)
- CCHCR1 (coiled-coil alpha-helical rod protein 1)
- CD47 (CD47 molecule)
- CENPC (centromere protein C)
- CEP97 (centrosomal protein 97)
- CHD7 (chromodomain helicase DNA binding protein 7)
- CIB2 (calcium and integrin binding family member 2)
- CLDN7 (claudin 7)
- COX7C (cytochrome c oxidase subunit 7C)
- CPA2 (carboxypeptidase A2)
- DBH (dopamine beta-hydroxylase)
- DCC (DCC netrin 1 receptor)
- DKFZP434A062 (uncharacterized LOC26102)
- DLD (dihydrolipoamide dehydrogenase)
- DNPH1 (2'-deoxynucleoside 5'-phosphate N-hydrolase 1)
- DPY19L2P2 (DPY19L2 pseudogene 2)
- EFCAB11 (EF-hand calcium binding domain 11)
- EIF1AX (eukaryotic translation initiation factor 1A X-linked)
- EML3 (EMAP like 3)
- EPAS1 (endothelial PAS domain protein 1)
- EPHB1 (EPH receptor B1)
- F11R (F11 receptor)
- IDUA (alpha-L-iduronidase)
- KCNN2 (potassium calcium-activated channel subfamily N member 2)
- KNG1 (kininogen 1)
- KNOP1 (lysine rich nucleolar protein 1)
- LOX (lysyl oxidase)
- NDUFS3 (NADH:ubiquinone oxidoreductase core subunit S3)
- NOX4 (NADPH oxidase 4)
- NPRL3 (NPR3 like, GATOR1 complex subunit)
- NRXN2 (neurexin 2)
- PCLAF (PCNA clamp associated factor)
- PEBP1 (phosphatidylethanolamine binding protein 1)
- PGAM1 (phosphoglycerate mutase 1)
- PGRMC1 (progesterone receptor membrane component 1)
- PLP1 (proteolipid protein 1)
- PLS3 (plastin 3)
- PLXDC1 (plexin domain containing 1)
- PLXNA1 (plexin A1)
- PODXL (podocalyxin like)
- POU4F2 (POU class 4 homeobox 2)
- POU4F3 (POU class 4 homeobox 3)
- PPP1R7 (protein phosphatase 1 regulatory subunit 7)
- PPP2R5D (protein phosphatase 2 regulatory subunit B'delta)
- PROM1 (prominin 1)
- PSG3 (pregnancy specific beta-1-glycoprotein 3)
- PTPN1 (protein tyrosine phosphatase non-receptor type 1)
- RFX1 (regulatory factor X1)
- RNASEH2A (ribonuclease H2 subunit A)
- RPL18 (ribosomal protein L18)
- RPL23AP7 (ribosomal protein L23a pseudogene 7)
- SERPINB3 (serpin family B member 3)
- SIKE1 (suppressor of IKBKE 1)
- SLC22A1 (solute carrier family 22 member 1)
- SLC29A1 (solute carrier family 29 member 1 (Augustine blood group))
- SLC30A10 (solute carrier family 30 member 10)
- SLC38A6 (solute carrier family 38 member 6)
- SNAPC3 (small nuclear RNA activating complex polypeptide 3)
- SRPK3 (SRSF protein kinase 3)
- SSTR3 (somatostatin receptor 3)
- TMEM97 (transmembrane protein 97)

Gene list: CPC005 A375 24H-tcs 359-10.0
